# NDUFA10

Organism: Homo sapiens
Source: CM4AI KOLF21J CRISPRi Gene Perturbation Atlas, Harmonizome

Up-regulated genes (234):
KYNU, NELL2, FGF18, MAS1, PSMD5, MSMB, LAMP5, RASGEF1B, HMG20B, ZRSR2, DHX32, EBF2, SPAG6, SNPH, VSIG2, IFIT1B, SLC22A9, PDZRN4, PIP4P2, LOC124902436, ANKRD40CL, RPS23, KIAA1755, SPAG8, LCN1,
AGBL3, GOLGA6C, CD5, SMTNL1, C22orf31, ABCC2, PSG9, RPL13, ELAVL4, TEX264, ARMC8, JHY, STK16, GUCY1A1, HPGDS, ZBTB5, WNT11, STAC2, ADORA3, TIMMDC1, GPR26, HTR3E, TUBA1A, CGA, NLRP2,
NDUFA13, NTSR2, MSC, CLPX, SLC26A9, CLCA4, TMEM255A, SELL, SPHKAP, SERPINC1, BTC, LILRB3, CDX2, GSTT2B, TMEM156, NMUR2, ISL2, VENTX, ENTHD1, FRS3, SMIM17, HHEX, RPL13A, COP1, EPO,
CALML6, NOBOX, LYPD6, TAF1B, MTCP1, ATP5ME, NSF, MYL10, SLC12A2, PDE6C, SLC46A3, TM2D3, SP140, MTX3, NMT1, ASIC4, RUMY3, CCN5, CCDC166, TMEM275, AIPL1, AARS1, SERPINB2, GUCY2D, SCHIP1,
ARSL, KCNJ15, F2, SLC35D3, NTRK1, ZBTB4, ASPA, EMC1, DRC5, OOSP3, DLX5, SLC12A3, SLC17A3, ACTL7A, PRKCZ, C6, NCR3LG1, ATP5MGL, TMEM92, UBL4A, TMEM212, PLGLB2, IGSF21, SPATA4, GP1BA,
SLC17A2, SLCO1C1, ADAMTSL5, CHRNA10, RNASE9, ANKRD12, ACTL8, ZNF556, LHX2, SNTN, NPIPA7, CTSS, BANF2, MYO10, CYP2C19, COL15A1, GSG1L, DUSP23, SCNN1B, GOLGA8T, BFSP2, PODN, PSPN, MDFIC2, LANCL3,
DRD2, HIC1, GNA15, ERG28, TSPAN8, ZP2, NPPA, C7orf57, LMOD2, MRS2, PSORS1C1, ST6GALNAC3, ANKK1, HSPA8, TMEM109, MIEF2, KCNT1, ARHGAP36, AVPR1B, CROCC2, RGS8, DKC1, RAB3C, BTBD19, HPCAL4,
SKOR2, SUOX, DEPDC4, MIGA1, KASH5, CLEC4G, PRPH, CCDC27, CD69, PTK6, CDHR4, AKR1B15, CXCL14, GPR75, SDR42E2, ANKRD53, CLIP4, TCAP, RPS8, INHBC, RPL26L1, ARSF, MSX2, XCL2, HORMAD1,
HKDC1, ODAPH, GATA6, LRG1, DNAJC5G, PDCD1, ANXA2R, ZNF883, PTPRQ, CXCR5, TARP, SERPINA10, SLC60A1, SPINK14, SCNN1G, PRDM16, SLCO2B1, RIMBP3C, SPATA31H1, TMEM132E, CABYR, RHOJ, TMPRSS12, SLC49A3, PXT1,
CHST5, ANAPC2, CCDC87, PDZD2, CTBP2, ZNF880, H3C14, SIX3, C19orf38
